Gene list: SKA3
Species: Homo sapiens
Database: Harmonizome dataset CM4AI KOLF21J CRISPRi Gene Perturbation Atlas
Description: spindle and kinetochore associated complex subunit 3. This gene encodes a component of the spindle and kinetochore-associated protein complex that regulates microtubule attachment to the kinetochores during mitosis. The encoded protein localizes to the outer kinetechore and may be required for normal chromosome segregation and cell division. Alternative splicing results in multiple transcript variants. [provided by RefSeq, Oct 2009] (NCBI Entrez Gene Database, 221150)
Set type: gene perturbation
Association: gene-gene perturbation associations by differential expression of gene A following perturbation of gene B
Measurement: gene expression by RNA-seq

Increased expression (447):
CCDC40, MBLAC2, COL8A1, TWNK, ATP10D, NCOA7, CYRIA, ELAPOR1, SHFL, CCDC157, COL9A1, TRIM9, CFTR, TSSC4, LRRC14, VPS37B, RDH5, ZNF607, TONSL, CHKB, ZNF543, SIK1, FBXO41, SLC2A9, DDRGK1,
MED8, ABCB8, FAM53C, MEIS2, RBM34, TMEM54, PARP16, FZD8, ALDH1L1, MISFA, RTL10, ZNF830, NSMCE1, SLC68A1, EEF1A2, C4orf36, LMF2, TAB3, LRRC4B, ARID3A, UBE2G1, UBL4A, ARMCX2, NFYA, TMEM192,
GNAQ, PCIF1, ADAMTS5, LYST, ACOT1, CD200R1L, AKR1C3, THAP8, THAP4, SUV39H1, THAP6, SLC4A11, SIX3, TIPARP, SPDYE3, FSIP2, TCP11L2, NKRF, MAP3K6, SPAG17, AIP, KLF16, RNH1, SACK1E, NAB2,
USP21, E2F8, NR3C1, CRTC2, FA2H, RNF152, RTN4R, RGL1, FMN2, SLC5A12, SEPSECS, MTERF3, GOSR2, UQCRHL, PGAP3, TNFSF12, STAG3, ADAMTSL1, SLC2A14, MX1, OR6A2, KCNIP2, MOGAT3, RPS6KA4, RGPD4,
GLRA2, ZNF615, C9orf153, HPGD, IMP4, FABP7, ANKRD18A, SLC25A44, ZBTB49, IQCH, SYNPO2L, HYAL1, PNMA1, IPCEF1, TNK1, ZFYVE19, MCM7, VSTM2B, RSPO2, BCL7B, ZNF41, RABL2A, TAOK3, TMEM198, IL17RE,
DCDC1, ZNF805, SKOR2, COL16A1, GABRB2, NEURL1, CAPN3, HPSE, YIPF7, ZNF70, C6orf47, ERBIN, TASOR2, PABIR1, ESS2, CC2D1B, CC2D1A, DECR2, TMPRSS2, GSG1L, PKD2L2, MNMIP1, DUSP4, ZNF225, STIMATE,
PLN, TMEM94, CRPPA, OTULINL, ZFTRAF1, SPDYE10, H2AC11, CFAP97D2, CFAP96, MTNAP1, CCR5AS, CFAP144, SPMIP6, TMEM121B, ELAPOR2, NOTCH2NLA, TMEM35A, TMEM268, INKA1, SLC66A1, CFAP210, CATSPERE, ZFTA, PLPP7, DRC10,
ACSL1, PCDHB13, SGSM2, TOP3B, FLT3LG, CGREF1, BRSK1, LCTL, LMF1, GHRHR, RNF113A, DEPDC7, ACP6, LGALS7B, TRIM69, TRIM67, NAGPA, THPO, AGA, ZSWIM5, NPHP4, KCNG1, COG3, RASAL1, CCDC120,
CNGA4, POU2F3, TAF13, F3, BCO2, ZNF443, THBS1, EMILIN2, SHROOM1, PCDHGC3, KIAA1614, CLSTN3, CCR9, SLC10A1, SH2B1, RECQL4, PPM1F, DENND3, STARD8, GPR135, TMEM42, DPPA3, IGSF11, FZD4, FANK1,
CHRNA4, PDGFRA, TOPAZ1, CHRNA7, TMEM52, AARD, AJAP1, ZMYND15, OMD, MUC4, DIABLO, PLA2G4B, NHERF1, KLK13, TBC1D2B, ANKRD35, MESP2, SCO1, TLCD1, TSLIG3C, TLCD2, SCUBE1, KBTBD3, KCTD11, RHBDF1,
SHMT1, MTHFSD, PAQR8, SCN3B, EPO, PIDD1, ENDOD1, RNASEH2C, JMJD7, FOXP2, SPTBN4, ZNF546, CSTA, PABPC4L, ESYT3, TADA2B, TMBIM4, CCDC22, HSD17B7, OXSM, ZNF540, PEBP4, SNURF, KDM8, SWSAP1,
F2RL2, ZNF622, SERP2, PCDHGA8, MAN1A2, TMCC2, TMEM102, GAL3ST1, EMILIN3, CPEB2, MTUS1, CCDC152, SCARF2, HHAT, ARHGAP27, RFX4, DCX, PVR, OR2F1, SLC13A4, LCNL1, TMEM201, ZNF415, ZNF831, MYL5,
SYT3, ZNF268, TTC23, SPTSSB, CCP110, GAD1, TTYH2, DCLRE1B, TTPAL, ADSL, CDC42EP1, ADCY8, ARID5B, DGKG, OLFML2B, NICN1, PLXNA2, GPATCH3, ZNF114, CHMP7, PLEKHM1, PTCD2, NPM2, DAAM2, B3GNT4,
TMEM168, IL2RB, PSTK, CEP55, IKZF1, ETV2, GYS2, DEMA1, BDNF, SRCIN1, SLC51A, TRMT10A, CYTH1, KCNH1, DCN, FLRT1, CPTP, OR2H2, COL12A1, CKMT2, CKMT1B, ZNF311, EVI5L, NXF1, IGDCC4,
KIF17, ZNF619, NRG4, PVALB, PPFIA4, DHRS3, GRM1, RHOU, NFE2, PRDX6, TAF5L, TOMM40L, INSL3, RAB27A, CTSK, RAB27B, NUMB, NID2, CELF2, ZNF677, DOCK1, GATC, DOK6, PLAC9, MPC1,
SCYL3, VAMP7, CDKN1C, FLT1, SH2D3C, PLEKHG5, SCGB2B2, FOXA3, SEMA3B, NCEH1, OGDHL, SLC43A3, ZNF189, DPY19L1, PADI2, SF3A2, COX8A, PLS3, SSU72, TNPO2, ARL6IP4, ZNF561, RPP25, PARD6A, UHRF1,
SGSM1, UBASH3B, SESN2, CENPE, FPGS, ZNF706, VTI1A, NBEAL1, SEC23IP, KIAA1549, DOCK3, SMARCC2, NAP1L3, PGM2L1, PRIM2, STRN, NUP98, STXBP5L, TRIT1, NELL2, YTHDF3, DPF1, SERPINB6, MAEA, ASPN,
TRIM5, KLF8, PHLDB2, BRD10, RNF166, GABPA, LRRC27, CYBC1, WDR81, AUNIP, RICTOR, XRCC2, RAB2A, LAMA1, DAZAP1, GRWD1, TPGS1, CASZ1, ZNF746, LRRC7, TAS2R20, MACROD2

Decreased expression (279):
H4C8, MFAP2, WRNIP1, FMR1, KHDC1, NUP35, USP28, KCNH7, C2orf68, DHX38, SMIM12, ZFP42, PHTF1, ZNF708, MRPL40, COL14A1, DHX34, C20orf96, LEMD2, CYFIP2, PDCL, EID2, KCTD1, KPTN, PNKD,
ABCF2, PSPH, MBTPS2, ZNF85, CD164, CAPRIN2, CDIPT, PIP5K1C, GINM1, PRRG1, SOX12, ESF1, NUDT16, PON2, GARRE1, RHBDD1, H3-3A, RPAP3, TNFAIP1, CCDC122, THSD7B, ASB13, NBEAL2, SPAG5, ABCB10,
ANKRD44, AFMID, NME9, WDR86, ZBED11, COQ7, PRDM14, DNAJA4, CLCN7, MTFR1L, CASKIN2, SMC1A, ZFP1, SYNGR1, MON2, L1TD1, ETV3, CA10, C2orf76, BAK1, DENND5A, NIPA1, FAABTP, BAX, HNF4G,
MTMR1, RIT2, MAL2, KIRREL3, NAAA, IL7, NDUFS8, LSM14A, BBS1, ARHGAP1, MBD1, DMPK, APMAP, RRAGC, PEX6, CDC7, HINT2, TNFRSF13C, ZNF747, ZCCHC7, LSM7, CCPG1, PKP3, SLC67A2, NAA38,
OSGIN2, LRRCC1, ANKRD18B, TMF1, TP53RK, SAT1, MYO3A, WDR83, SERP1, SACK1H, FBXL2, ADHFE1, HAVCR2, ZNF664, NDST1, CCDC126, BLOC1S2, AHDC1, NFATC1, NBN, C8orf82, ATP23, DNLZ, SLC66A2, DCTN4,
THAP12, SRSF12, ZNF425, ZNF428, DDHD2, ZNF74, MTFR2, BTBD6, ZNF782, DVL3, SLC52A2, PINK1, SERINC1, KDF1, MFSD8, H2AC8, EDC4, QPCT, SLC35F5, ACTN2, ACACB, MRFAP1L2, MAP1S, UNC5C, GSDMD,
BLOC1S6, ZNF493, CFAP95, TAFA5, H2BC11, CHST12, YWHAQ, TAPT1, KIFC3, SHOC1, NFKBID, POGK, CHST6, RAB40C, MARVELD1, THBS4, XKR5, HJURP, ANXA2, PDE10A, ASB1, CHUK, VOPP1, SYTL2, GALNT3,
PSEN2, SCO2, ELMOD3, TOR2A, TMEM222, SH3BP1, ZNF486, ACAD9, ACAD8, L3MBTL3, NFRKB, PORCN, NAT14, XYLT2, GBA2, TMEM108, BDH2, APH1B, LAD1, ZNF136, ANKLE1, ZSCAN2, FIGNL2, GNG3, CLK1,
ZC3H8, ZBTB1, NOMO2, PRRX2, PCYT1B, TRIM25, PIP4K2B, ACER3, LYSMD4, BMPR1B, SYVN1, LOXL2, CDC14A, UQCRQ, SNRPA1, YAE1, CRCP, TP53BP2, TCF3, HLTF, MRPL58, TSPYL1, ROR2, ISG20L2, METTL25,
RAD52, MSTO1, POMGNT2, PIGK, ZNF92, SLC37A1, TICRR, TMEM237, LZIC, RANBP6, ATF6B, ARFIP1, UBE3C, BDH1, OXR1, SMAD2, PSMA2, RBL1, PDLIM5, MYH9, RBM12, PRAG1, DYNC1H1, ADGRV1, LZTS2,
GTPBP3, CCDC186, PPIH, KANSL2, SNUPN, SCARB2, HSPE1, ATP6V1A, BRCA1, TBC1D4, SPG7, PTPRF, TFB1M, EPC2, FTSJ1, GDAP2, ZNF345, GALNT18, ING3, PPIE, PFAS, CAMSAP1, VMA21, NUCKS1, ATP2A2,
HNRNPA0, BTRC, DMTF1, GPATCH4
